Gene list: BRD-K76401790_JNK-IN-5A_HCC515_24_h_0.12_um
Species: Homo sapiens
Database: Harmonizome dataset LINCS L1000 CMAP Signatures of Differentially Expressed Genes for Small Molecules
Set type: small molecule perturbation
Association: gene-small molecule associations by differential expression of gene following small molecule perturbation
Measurement: gene expression by L1000 assay

Increased expression (23):
1060P11.3, APOBEC3B, AURKA, BIRC5, CCNB2, CENPF, CKB, DLGAP5, FOSL1, IL13RA2, KIF14, KIF20A, NDC80, PCP4, PLK1, PODXL, PRKACB, PSRC1, RBP1, TMT1A, TNC, YKT6, ZNF432

Decreased expression (50):
TPM2, GPATCH8, C3, IFITM1, SERPING1, IL32, DDIT4, DCN, IGFBP2, GATA6, CXCL5, TM4SF1, AKR1C3, SLC75A1, CFB, S100P, MYC, AKR1C2, BEX1, HLA-DQA1, GJA1, TBC1D4, CYB5A, ALDH3A1, CLU,
FGG, UGDH, TNFAIP6, EIF5A, RNASE4, GPRC5A, NID2, CEACAM5, HILPDA, SLC2A3, TCIM, AKR1B10, C1S, XIST, UBE3C, FABP5, BASP1, PPIC, KRT19, PLAGL1, ALDH1A1, DEPP1, COASY, AKR1C1, PPIF
